TBX2
Homo sapiens, Harmonizome dataset LINCS L1000 CMAP CRISPR Knockout Consensus Signatures

T-box 2. This gene is a member of a phylogenetically conserved family of genes that share a common DNA-binding domain, the T-box. T-box genes encode transcription factors involved in the regulation of developmental processes. This gene product is the human homolog of mouse Tbx2, and shares strong sequence similarity with Drosophila omb protein. Expression studies indicate that this gene may have a potential role in tumorigenesis as an immortalizing agent. Transcript heterogeneity due to alternative polyadenylation has been noted for this gene. [provided by RefSeq, Jul 2008] (NCBI Entrez Gene Database, 6909)

Link: https://ncbi.nlm.nih.gov/gene/6909
Set type: gene perturbation
Association: gene-gene associations by differential expression of gene A following perturbation of gene B
Measurement: gene expression by L1000 assay

Increased expression (250):
DUSP5, MGLL, ATF3, CXCL8, ADAM10, HSPA1A, ANXA1, IER5, MX1, SRGN, PROM1, MYOF, MYBPC1, PTGER4, CXCL5, KCTD12, AZGP1, RPS4Y1, SPRY2, CNOT4, CTSZ, TM4SF1, DNAJB1, TTN, PLK2,
EIF1AY, RND3, MMP7, VWF, FOSL2, TNNT1, SIK1, B3GNT2, TACSTD2, PHLDA1, DHDDS, FOSB, CDKN1A, TPD52L1, RIPK2, CKM, PPP1R15A, BHLHE41, RBM47, LXN, RARRES1, GAS1, TNFAIP3, PEG3, PMAIP1,
HERC5, KLF6, DHRS2, CXCL1, TRIM22, NR4A2, IFI27, CRYAB, HTATIP2, COG7, FXYD3, CCL20, MB, SPAG1, TSPAN1, CCN2, COX7A1, AKAP12, TFF1, BIRC3, CASP7, COL4A1, OPTN, YBX3, TACC1,
UGCG, CLDN10, RGS2, NT5E, SMAD3, KLHL41, SPATS2L, SLC2A10, RAB11FIP1, PFKFB3, IL15, MMP10, SELE, GDF15, TAP1, TGM2, HBEGF, GLOD4, RELB, TPM2, NSDHL, TNFAIP2, BMP2, ACTC1, IFI44L,
GADD45B, CHEK2, ALDH1A1, HSPB8, PAPSS2, BPGM, P4HA2, GNE, VNN1, TLE4, ANXA3, CTNND1, HSPA2, ZC3H12A, CXCL2, TARS1, MMP3, TNFRSF21, FEM1C, PARP12, MAP7, ACTA1, FLNA, RPS6KA2, TDRD7,
CAMK2N1, CORO1C, PTHLH, FHL2, NAMPT, G0S2, ME1, PLA2G2A, NRCAM, LBH, MYO1C, STATH, JAK2, HSPH1, H2BC5, SGK1, CXCL6, SLC30A1, KYNU, MT1M, TLR4, KRT23, HOMER1, IGF2BP3, PDE4B,
KDM5D, MAFF, HERC6, TSC22D1, TBX3, ERMP1, MYL1, SERPINB2, CAV1, MYO6, GBP2, CD93, GCNT3, CYBA, MYL2, ABCG2, BTF3P11, CITED2, CASP10, CTSL, SASH1, F2RL1, GPR183, EDN1, YPEL5,
GAB2, AOC1, RSAD2, EMP1, HSPA6, MLLT11, H2AC8, COL15A1, GALNT3, AREG, IFIT1, RTP4, PTBP3, MALL, MUC5B, IRF7, PTEN, CAST, SH3BP5, PABPC4, WNT5A, IQCK, RTN2, SERPINE1, PRSS23,
GADD45A, CETN2, TMPRSS4, IFIT3, LYPD1, CRIM1, C3orf52, GALNT7, SAMD9, GPRC5B, ZYX, OLFM1, IFI16, JAG1, RAPGEF3, PLAUR, IFI44, VPS28, RAB8B, USP6NL, COQ8A, SMPX, TMEM100, ADM, NBN,
SLC7A8, TNFSF10, MACO1, DES, FRMD4B, CAV2, TAGLN, NR4A1, CXCL11, BMP6, SLPI, OLFML3, MYOT, EPHA2, TCIM, GPRC5A, FN1, RHOC, OXTR, NPAS2, TENT5A, RGCC, LMO2, CLU, CD58

Decreased expression (248):
GAPDH, GNAS, USP7, PCP4, PRDX2, MAGEA3, CLC, BCHE, POLE2, FAM162A, ASPN, CXCL14, DNAJA3, KRT10, SCD, LMO3, FABP7, ENO1, LAPTM4B, HPGD, KRT6A, TYRP1, FASN, S100A2, MMP11,
SLC47A1, FGG, NARF, APOB, CHKB, SELENOP, NRGN, PKM, NPTX1, HOPX, MGAM, MBL2, POLG2, IGFBP5, RPA3, ADORA2B, BEX1, EXPH5, CCDC47, SRP9, PLS3, IL17RB, AQP9, SLC37A4, HOXB2,
CLEC7A, PUF60, HP, XIC, ACTL6A, SLC35E2B, KRT2, CAMP, NMU, CALR, PHGDH, CHMP6, KRT1, UXT, ARG1, SEPTIN9, DCT, EPAS1, ADH1B, GANAB, PTGER3, FOXG1, PMEL, IGFBP1, SREBF1,
UBL3, DHFR, MMP9, AP2M1, AKAP11, SH3BGRL, CYFIP2, PDLIM2, SMARCA1, CYBC1, HPF1, TIMM8B, TMT1A, CENPX, ENO2, KLHDC3, COL4A5, MAGED1, PRAME, NELFCD, GPSM2, ZIC1, DSP, ACP6, SERPINA1,
SLC6A15, NUP85, CXADR, YTHDF1, LOX, AURKB, AMZ2, FCGR3B, TOM1L1, TMEM45A, PCMTD2, SAP30, DCAF7, CPB2, HAL, GINS1, GREM1, DCXR, POLR2L, DSC1, CDC7, ASF1A, SLC2A4RG, NKX2-1, ASF1B,
COL11A1, SPTSSA, CTSV, ALDH3A2, MAGEA12, PFN2, HK1, PSMC5, KRT5, ZBTB20, HGS, CBX1, TP53, ARSL, AKAP1, SPINK5, ARHGDIA, LORICRIN, GGA3, HNRNPA3, GRIA2, CLSTN1, CSF2RB, KIF20A, SLC38A10,
PRG2, PRKAR2B, MARCKSL1, NR2F1, TPI1, PFKL, EPHX1, FMO3, NRN1, MRPS16, CPA3, CCL19, PLS1, ZNF652, ATP5PD, IGFBP2, PAFAH1B1, EIF4H, GZMB, HYOU1, HNRNPL, MS4A3, SNX5, ITGAE, RPS6KA5,
MAF, GNLY, GGA1, UBE2E3, RNASEH2A, ATP5F1E, SPINK2, AFP, NPM3, SFTPD, POLR1D, TXNL4A, SEMA3C, OXLD1, PCGF3, MRPS18B, SNRPB, CP, SOSTDC1, RNASE2, TM7SF2, UCKL1, AKR1B1, GPR37, GSTO1,
CIAPIN1, CERK, NEAT1, SS18L1, IPO9, PRRC2A, PRP4K, SRSF6, ATP6V0E2, ATP5PF, MAEA, SORL1, NUSAP1, CHCHD2, LLGL2, NME1, TXNIP, LRIG1, EIF2S3, CSAD, S100A7, P4HB, MAN1A2, FTO, PLEKHB1,
SAMSN1, HMGB3, GRB14, TARDBP, TIA1, GCHFR, PLOD2, HLTF, FRZB, FAM8A1, CENPB, IFITM3, ANKMY2, SNX11, SERPINB5, DEGS1, NCKIPSD, MRGBP, PLEKHJ1, IL2RB, MS4A1, PTK2, LDLRAD4
